Bhlha15 KO mouse GSE34232 sample 172
Mus musculus, Enrichr library Gene Perturbations from GEO

Study: GSE34232
Set type: genes differentially expressed after knockdown, knockout, mutation or overexpression of the named gene
Resource: http://www.ncbi.nlm.nih.gov/geo/

Up-regulated or higher (271):
5830417I10Rik, 9130230L23Rik, Abcg5, Abcg8, Abhd3, Acadl, Acnat1, Acot2, Acsl3, Afm, Agmo, Agr2, Aip, Akip1, Akr1c14, Aldh1a1, Angptl1, Ap4m1, Apcs, Apobec3, Apod, Por, Arl10, Arrdc2, Arsg,
As3mt, Asb11, Asrgl1, Atp10d, Atp5if1, BC026585, Best1, Bex3, Brca1, Bst2, C1qa, C4a, Ca3, Ca8, Ca9, Cacna1a, Capns1, Casp6, Cat, Ccdc167, Ccdc68, Ccni, Cd320, Cd3e, Cd44,
Cd59a, Cd81, Cdkl1, Ces2g, Chp1, Cilp, Ckm, Cldn18, Cldn6, Clic6, Cmbl, Commd6, Cox17, Cox7a1, Cox8b, Cpq, Cracr2b, Cxcl13, Dazap2, Dctn4, Ddc, Ddx3y, Dhcr24, Dhdh, Dhrs11,
Duox2, Ech1, Eif2s3y, Elmo3, Emp2, Enho, Enpp1, Epb41l4a, Epcam, Epha7, Ephx2, Fads3, Fam13a, Fam234a, Fam81a, Far2, Fetub, Fkbp5, Fkbp9, Fndc5, Foxred2, G6pc2, Gadd45b, Galk1, Galm,
Gc, Gde1, Gdf10, Gfra1, Glul, Golm2, Gpc1, Gria3, Gstk1, Gstm1, Gstm2, Gstm3, Gstm4, Gstm5, Gstm7, Gsto1, Gtpbp10, Hadha, Heph, Hmgcs2, Hpgd, Hsdl2, Hyal3, Ifi27, Igfals,
Inmt, Inpp5e, Ints12, Isyna1, Itm2a, Jak2, Kcnj15, Kel, Krt20, Lama5, Lcat, Ldha, Liph, Lrmda, Map4k4, Mapk13, Mecom, Mest, Mgst1, Cblif, Mmp15, Moxd1, Mpv17l, Naaladl2, Naip1,
Naip5, Naip7, Nalcn, Nat8, Nat8f2, Nat8f4, Nat8f5, Ndrg2, Ndufaf5, Nfe2l2, Nipsnap3b, Nopchap1, Notch1, Nox4, Nr1h4, Ocln, Ocrl, Olfml3, Or5m11b, Mia, Pak6, Paqr5, Parp11, Pcmtd2, Pcp4l1,
Pdik1l, Penk, Pepf, Piga, Pigb, Pipox, Pla2g5, Plekhb1, Plet1, Plin3, Plpp3, Pls1, Pm20d1, Pnck, Pnpo, Ppp1r1b, Prelid2, Procr, Psme1, Psme2, Ptdss1, Pgf, Ptgr1, Pts, Rce1,
Reg3a, Rnd2, Ro60, Rprm, Scaper, Scrn3, Scx, Sdhd, Sdr9c7, Tdh, Serpina6, Sesn1, Sgk1, Sh3bgrl3, Slc18a2, Gda, Slc25a20, Slc25a4, Slc26a7, Slc30a2, Slc35d1, Slc40a1, Slc7a6, Smagp, Smarca1,
Smim3, Snhg5, Snord61, Snx6, Sphk1, St6gal1, Sucnr1, Sulf2, Sult1c2, Susd1, Taf1a, Tbc1d24, Tbc1d31, Tifa, Tlcd1, Tle6, Tm4sf4, Tmc5, Tmc7, Tmem116, Tmem205, Tmem209, Tmem47, Tmem50b, Tmem86a,
Tmx2, Tnfaip8, Tnfsf10, Tpp2, Trim50, Trip6, Tuft1, Tulp2, Unc119, Usp2, Vegfb, Vps35l, Vsig2, Vstm4, Wars1, Wdr72, Wfdc10, Wfdc9, Zfp266, Zfp827, Zp3

Down-regulated or lower (329):
Camk2b, Aldh18a1, Uchl5, Gal, Mansc1, Hbs1l, Nudt4, Isca2, Trpv6, Gpd1, Nudt22, LOC100504608, Plekha1, Thop1, Myo16, Rab27a, Habp2, Ostm1, Slc6a4, Bin1, B230307C23Rik, Got1, Slc30a7, Dagla, Serpini1,
Dennd4a, Sfxn1, Cep44, Myo5c, Rab26, Btg2, Lrrn1, Ranbp3l, Ehf, Slc46a3, Reg3g, Trp53inp2, Srm, Fat3, Riok3, Bicd1, Prss3, Dhrs7, 6430706D22Rik, Nek6, Pdlim1, Dynll1, Slc17a9, Plpp5, Iglc3,
Rab3d, Fam171a1, Elapor1, Lrrc26, Gjb2, Pecr, Mib1, Prom2, Kdm1b, Plcxd2, Grn, Tmt1a3, Brcc3, Igh-VX24, Tbce, Etnk1, Kcnk6, Dio1, Serpinb6a, Slc12a2, Rcl1, Mro, Qser1, Nxph2, Dusp22,
Cd9, Nes, H3c15, Susd2, Larp4, Rragd, Tmem214, Slc35f5, Kdr, Pam, Mir718, Tuba4a, Ccrl2, 4930453N24Rik, Inka2, Fermt2, Npdc1, Alg11, Rps6ka2, Extl1, Bckdk, Cpox, Cib2, Ggt1, Lrrc8b,
Alg3, Gck, Gcdh, Lyrm9, Bmp3, Unc79, Padi2, Mela, Itih4, Tram1, Spcs3, Sugp1, R3hcc1, Mfge8, Dixdc1, Eif3j2, Klk1b4, Bhlha15, Aass, Lmf2, Slc30a1, Psat1, Nfasc, Tex30, Azgp1,
Ctrc, Rexo2, Slc6a15, Igkv10-96, Kdelr3, Gm3579, Tmem150a, Dpp7, Uba5, Tmed6, 6430548M08Rik, Zranb3, Rapgef5, Rps6kb1, Cldn8, Slc24a3, Cdo1, Zfp791, Mctp2, C1rl, Smpdl3a, Pi4k2b, Creb3l2, Zc3h12b, Fign,
Yipf6, Trabd, Qpctl, Unc5a, Pfas, Slc7a11, Adm2, Dusp26, Pycr2, Atp13a1, Mlph, Tmem63b, Dgka, Asb6, Asah2, Fgf21, Nphs1, Xist, Ddo, Egf, Nckap5, Fut1, Mat1a, Tmem184c, Prss1,
Slc35e3, Erp27, Arfgef3, Gdpd1, Adh1, Traf3ip3, Zswim1, Selenof, Fuom, Ufm1, Ttc13, Tst, Spcs1, Spdef, Akap19, Ralbp1, Syne4, Lyar, Rny1, Fry, Cldn9, Ergic1, Myo1d, Mphosph10, D630039A03Rik,
Serp1, Sardh, Esrrg, Kif16b, Fxyd6, Abcf2, Cep76, P2rx4, Copz2, Slc7a1, Slc7a2, Slc7a3, Rfng, Sh3bgrl2, Crlf1, Aldh1l2, Impdh1, Slc33a1, Aldh7a1, Gne, Reep6, Rps27l, BC034090, Gnb5, Nucb2, Gdpgp1, Slc16a5,
Lcp1, Mtmr10, Dnajc1, Pkp4, 1810009J06Rik, Zbtb18, Necap1, Ankrd24, Mia2, Sec11c, Klk1b3, Derl3, Ttc7b, Pwwp2b, Hsd17b13, Erich5, Itga1, Asb8, Ntaq1, Large2, Dock4, Map3k20, Nomo1, Ap3s1, Aig1,
Kcnk1, Nans, Dhcr7, Rrm2, Igkv4-91, Foxp2, Kcnj14, Gabra4, Asl, Arfgap3, Gjb1, Odc1, Cpe, Fn3k, Klk1b11, Pck2, LOC433053, Mthfd2, Ak3, Gmppb, Paip2b, Ergic2, Slc1a5, Dmxl2, Smarcc2,
Cabp2, Tmem219, Pycr1, Hid1, Cry1, D930020B18Rik, BC003331, Lztr1, Nherf2, Iffo2, Pon3, Upf2, Asns, H4c11, Slc9a9, Nipal2, Clptm1l, Gltp, Jtb, D17H6S56E-5, Qsox2, Gbp4, Gbgt1, Tmem181c-ps, Cabp1,
Edem3, Ttyh1, Dhrs1, Vaultrc5, Ugt2b34, Slc7a5, Cth, Tspan13, Agtpbp1, Abcb6, Dock1, Kcmf1, Mir711, Pla2g1b, Prdm15, Klf10, Htra2, Lars1, Kif1b, Ell2, Ceacam1, Hars1, Deaf1, Qtrt1, P2ry14,
Glp1r, Gprc5c
